GSE82032 3 V 0 TRAMETINIB HUMAN
Homo sapiens, Enrichr library RummaGEO DrugPerturbations 2025

Study: GSE82032
Set type: genes differentially expressed after treatment with a drug or compound
Resource: https://rummageo.com/

Up-regulated or higher (145):
- AADACL3 (arylacetamide deacetylase like 3)
- ADAMTS9 (ADAM metallopeptidase with thrombospondin type 1 motif 9)
- ADGRF1 (adhesion G protein-coupled receptor F1)
- AFDN (afadin, adherens junction formation factor)
- AKAP12 (A-kinase anchoring protein 12)
- ALCAM (activated leukocyte cell adhesion molecule)
- ALDH1A3 (aldehyde dehydrogenase 1 family member A3)
- ANKRD33B (ankyrin repeat domain 33B)
- ANOS1 (anosmin 1)
- ANTXR2 (ANTXR cell adhesion molecule 2)
- ANXA8L1 (annexin A8 like 1)
- ARHGEF28 (Rho guanine nucleotide exchange factor 28)
- ARNT2 (aryl hydrocarbon receptor nuclear translocator 2)
- BACE2 (beta-secretase 2)
- BMP2 (bone morphogenetic protein 2)
- BTG1 (BTG anti-proliferation factor 1)
- C1QTNF1 (C1q and TNF related 1)
- CALM2 (calmodulin 2)
- CAPN2 (calpain 2)
- CAV1 (caveolin 1)
- CCN3 (cellular communication network factor 3)
- CD44 (CD44 molecule (IN blood group))
- CD59 (CD59 molecule (CD59 blood group))
- CD83 (CD83 molecule)
- CDCP1 (CUB domain containing protein 1)
- CDK7 (cyclin dependent kinase 7)
- CERS6 (ceramide synthase 6)
- CFAP68 (cilia and flagella associated protein 68)
- CFLAR (CASP8 and FADD like apoptosis regulator)
- CHRM4 (cholinergic receptor muscarinic 4)
- CNTNAP3 (contactin associated protein family member 3)
- DDX42 (DEAD-box helicase 42)
- DHRS3 (dehydrogenase/reductase 3)
- DNAH11 (dynein axonemal heavy chain 11)
- DUSP10 (dual specificity phosphatase 10)
- DUSP5 (dual specificity phosphatase 5)
- DUSP6 (dual specificity phosphatase 6)
- EIF3F (eukaryotic translation initiation factor 3 subunit F)
- EPHA10 (EPH receptor A10)
- ERN1 (endoplasmic reticulum to nucleus signaling 1)
- FBXO32 (F-box protein 32)
- FN1 (fibronectin 1)
- FOXO1 (forkhead box O1)
- FST (follistatin)
- GABRG3 (gamma-aminobutyric acid type A receptor subunit gamma3)
- GOLT1A (golgi transport 1A)
- GRB7 (growth factor receptor bound protein 7)
- HLA-E (major histocompatibility complex, class I, E)
- IGDCC4 (immunoglobulin superfamily DCC subclass member 4)
- IGF2BP2 (insulin like growth factor 2 mRNA binding protein 2)
- INHBA (inhibin subunit beta A)
- INSIG2 (insulin induced gene 2)
- IRAK2 (interleukin 1 receptor associated kinase 2)
- IRF6 (interferon regulatory factor 6)
- IRS2 (insulin receptor substrate 2)
- ITGA2 (integrin subunit alpha 2)
- JPH2 (junctophilin 2)
- KCNH1 (potassium voltage-gated channel subfamily H member 1)
- KCNK12 (potassium two pore domain channel subfamily K member 12)
- KDSR (3-ketodihydrosphingosine reductase)
- KHDRBS3 (KH RNA binding domain containing, signal transduction associated 3)
- KISS1 (KiSS-1 metastasis suppressor)
- KLF11 (KLF transcription factor 11)
- KLF6 (KLF transcription factor 6)
- KLHL42 (kelch like family member 42)
- LAMA4 (laminin subunit alpha 4)
- LAMC2 (laminin subunit gamma 2)
- LETMD1 (LETM1 domain containing 1)
- LONP1 (lon peptidase 1, mitochondrial)
- MAFF (MAF bZIP transcription factor F)
- MAP3K9 (mitogen-activated protein kinase kinase kinase 9)
- MDC1 (mediator of DNA damage checkpoint 1)
- MEAF6 (MYST/Esa1 associated factor 6)
- MGLL (monoglyceride lipase)
- MMD (monocyte to macrophage differentiation associated)
- MTCL1 (microtubule crosslinking factor 1)
- MVB12B (multivesicular body subunit 12B)
- MYO1D (myosin ID)
- MYRIP (myosin VIIA and Rab interacting protein)
- NALCN (sodium leak channel, non-selective)
- NBPF11 (NBPF member 11)
- NBPF12 (NBPF member 12)
- NEDD4L (NEDD4 like E3 ubiquitin protein ligase)
- NFKB2 (nuclear factor kappa B subunit 2)
- NLRP10 (NLR family pyrin domain containing 10)
- NPC1 (NPC intracellular cholesterol transporter 1)
- NUAK2 (NUAK family kinase 2)
- OSER1 (oxidative stress responsive serine rich 1)
- PABPC1 (poly(A) binding protein cytoplasmic 1)
- PARD3B (par-3 family cell polarity regulator beta)
- PARVA (parvin alpha)
- PDLIM5 (PDZ and LIM domain 5)
- PHLDA1 (pleckstrin homology like domain family A member 1)
- PHLDB2 (pleckstrin homology like domain family B member 2)
- PLCXD2 (phosphatidylinositol specific phospholipase C X domain containing 2)
- PLEK2 (pleckstrin 2)
- PLEKHG3 (pleckstrin homology and RhoGEF domain containing G3)
- PLSCR1 (phospholipid scramblase 1)
- PNMA2 (PNMA family member 2)
- POLR1D (RNA polymerase I and III subunit D)
- PPP1R15A (protein phosphatase 1 regulatory subunit 15A)
- PRDM8 (PR/SET domain 8)
- PTPRB (protein tyrosine phosphatase receptor type B)
- PTPRG (protein tyrosine phosphatase receptor type G)
- PTTG1IP (PTTG1 interacting protein)
- RAB3B (RAB3B, member RAS oncogene family)
- RACK1 (receptor for activated C kinase 1)
- RASIP1 (Ras interacting protein 1)
- REPS2 (RALBP1 associated Eps domain containing 2)
- RGS10 (regulator of G protein signaling 10)
- RPLP2 (ribosomal protein lateral stalk subunit P2)
- RPS12 (ribosomal protein S12)
- RPS4X (ribosomal protein S4 X-linked)
- SAA2 (serum amyloid A2)
- SDCBP (syndecan binding protein)
- SEC14L2 (SEC14 like lipid binding 2)
- SERPINB1 (serpin family B member 1)
- SERPINB8 (serpin family B member 8)
- SGK1 (serum/glucocorticoid regulated kinase 1)
- SLC4A7 (solute carrier family 4 member 7)
- SLC4A8 (solute carrier family 4 member 8)
- SLC5A1 (solute carrier family 5 member 1)
- SLC9A2 (solute carrier family 9 member A2)
- SMC1B (structural maintenance of chromosomes 1B)
- SPNS1 (SPNS lysolipid transporter 1, lysophospholipid)
- SPRED1 (sprouty related EVH1 domain containing 1)
- SPRY2 (sprouty RTK signaling antagonist 2)
- SPRY4 (sprouty RTK signaling antagonist 4)
- SQSTM1 (sequestosome 1)
- SRD5A1 (steroid 5 alpha-reductase 1)
- ST3GAL5 (ST3 beta-galactoside alpha-2,3-sialyltransferase 5)
- SYNE3 (spectrin repeat containing nuclear envelope family member 3)
- SYT14 (synaptotagmin 14)
- TBC1D22B (TBC1 domain family member 22B)
- TMEM200B (transmembrane protein 200B)
- TMEM87B (transmembrane protein 87B)
- TMEM92 (transmembrane protein 92)
- TNFAIP3 (TNF alpha induced protein 3)
- TNFRSF21 (TNF receptor superfamily member 21)
- TPRA1 (transmembrane protein adipocyte associated 1)
- UTP25 (UTP25 small subunit processome component)
- WASF2 (WASP family member 2)
- WNT7A (Wnt family member 7A)
- ZNF302 (zinc finger protein 302)
- ZXDB (zinc finger X-linked duplicated B)

Down-regulated or lower (226):
AACS, ABCC5, ACLY, ACSF2, ACSL1, ACTR6, ADPRHL1, AGK, AIFM1, AK1, ANO10, ANXA7, AP1S3, AP4E1, AP5S1, APOOL, ARF4, ARHGAP18, ARRB1, ATP5IF1, ATP6V0D1, ATP6V1E1, B4GAT1, BAG2, BLMH,
BMP4, BOLA2B, BPNT1, C1R, C2CD2L, CBR1, CCND3, CERCAM, CLPX, CNOT11, COPB2, COQ8B, COX20, CREB3L2, CSNK1A1, DBI, DCPH1, DDIT4, DENND10, DESI2, DHCR24, DNM2, DYNLL1, EID1, ELOC,
ENG, ERG28, ERP27, ETFDH, FADS2, FAF2, FAM120A, FAM131A, FAM91A1, FASN, FDFT1, FECH, FGFBP1, FKBP14, GALM, GCSH, GDAP1, GLYAT, GNAS, GNB4, GNPDA1, GOLM1, GPD1L, GPX2, GRB2,
GRHL3, GSTO1, GYS1, HDAC1, HEXIM1, HIF1A, HMG20A, HMGCS1, HMGN5, HOMER1, HSBP1, HYPK, IDE, IDH1, IDH3G, IDI1, INTS8, JPT1, KDM4A, KLHL13, KPTN, KRT4, KRT5, LAMP1, LANCL2,
LDHD, LDLR, LGMN, LMBR1, LPCAT1, LPCAT3, MAGED1, MAP9, MATCAP1, MCCC2, MED11, MED27, MEIS2, MICOS10, MMAB, MRPL19, MRPL43, MSMO1, MSN, MTCH2, MTFR1, MTIF3, NAA80, NDUFA10, NDUFS1,
NDUFS2, NEDD8, NPPC, NSF, NUBPL, NUDT12, NUDT17, OAT, OAZ1, OAZ2, P2RY2, PARPBP, PBX2, PCCB, PDE4DIP, PDHB, PEBP1, PEX13, PHTF2, PIK3C2B, PIK3R3, PNPLA3, PPFIA3, PPP3CB, PPP6R3,
PRAME, PRDX1, PRDX3, PRELP, PREX1, PRKAR2A, PROC, PROCR, PROM2, PSAT1, PSPH, PYCR1, RAB1A, RAB29, RAB3D, RABL3, RBM23, RBM47, RDH16, RHOA, RIDA, RNASE3, RNFT1, S100A13, S100A14,
S100A4, S1PR5, SCD, SCPEP1, SEC23A, SEC61B, SELENOT, SEPHS2, SERP1, SFTPA2, SHC1, SLC18B1, SLC6A6, SLC9A1, SNAPIN, SNX11, SNX17, SOAT2, SPATS2, SPTSSA, SREBF1, SRP14, STAU1, SUDS3, SYT3,
TAF8, TDRKH, TEF, TENT5B, TFRC, TIMM13, TMEM183A, TMEM267, TNFRSF1A, TNFSF9, TOB1, TRAFD1, TRAPPC13, TSEN15, TUBB4A, UBA3, UNC45A, UQCC2, UQCC3, UQCRQ, USP18, VASH2, VSNL1, WARS1, XPNPEP3,
XPOT
